Gene set: K562 ZM 447439 1ΜM 24H
Species: Homo sapiens
Database: Enrichr library Sciplex Drug Perturbation Signatures 2025
Set type: genes differentially expressed after treatment with a drug or compound
Resource: https://jaspar.elixir.no/

Up-regulated or higher (500):
ANXA4, SLC35F5, ZMYND8, AFG2A, GNPTAB, ZNF195, KIF18A, TRAPPC13, YY1, ZNF169, ADAMTS6, EXOC4, FOXO3, PRP4K, PDZD8, YARS1, ZMIZ1, HERC2, GSE1, MARCHF7, ATXN7L1, MBOAT2, FAM13A, NEU3, TMEM164,
CSMD1, WDR43, SH3GL1, MGST3, MAPK1, CAMKMT, YWHAQ, PEAK1, PHF20, TAC4, MAN1A1, PACS1, RAI14, BACH2, GALNT6, NGLY1, PPP1R12B, DYRK1A, IREB2, BRIP1, PIK3C2A, DMTF1, SYNGAP1, NUMBL, ATM,
DHX9, ARL15, CCDC91, PUM1, AP3M1, STIM2, LIN52, SAMTOR, MBD5, PUM3, TMEM135, PSMD1, PARD3, WDR33, CDYL, OLA1, VWDE, PRMT2, SMG7, RCOR1, MICAL3, DCAF6, PDSS1, UBE2H, ATL2,
PSPH, AGAP3, H3-3A, SEPTIN9, HPCAL1, CPQ, SATB2, NCAPD3, RNF19A, SPAG9, TGFBR1, WDR4, CNNM2, MANBA, XPO4, VPS45, DENND4C, MAP4, GIGYF2, ANKRD27, SP3, RBFOX2, NSD1, PCNX4, DNAJC11,
WNT5B, USP32, THOC2, ARIH2, XPR1, ASXL2, NSMCE2, RABGAP1L, ATP2B4, GNB1, VTA1, CSNK1D, SORCS1, STAU2, ELOVL6, GOLGA2, N4BP2L2, PSEN1, KPNA4, LRCH3, MNAT1, CD47, PDE6D, ABHD5, IGF2BP3,
NOL10, DCAF1, KSR1, EVI5, MAP2K5, NFAT5, MED13L, MBNL1, NCK1, TUT4, SUSD1, RELCH, NRF1, TCF12, ZEB2, DENND1A, CHCHD3, NEK7, DOCK11, CEP350, MLLT10, BTAF1, PLAGL1, UBA3, SDCCAG8,
CALN1, METTL8, STAM, DCP2, GMEB1, SYMPK, USP34, PHTF2, SESN1, MARCHF6, INO80, VPS13D, BMP2K, ARHGAP11B, KDM4C, NR6A1, MRS2, ZMYM4, TBC1D5, ANKRD17, HADHA, SERPINA2, GEN1, NUFIP2, HIPK2,
ADAMTS3, TSEN2, UBE2K, SAE1, USP8, CDK6, RNF38, SLC25A21, KAT6A, ATP11C, XRN1, TAOK3, CHPT1, FBXO11, CPSF4, PRKRIP1, CMC2, SIMC1, PI4KA, ZNF282, TRAK1, XPO5, VAPA, DENND4A, VTI1A,
POU2F1, EYA3, KLHL18, TMEM245, EIF3J, FAM120B, IPO11, ZFC3H1, BRD8, PDS5A, RERE, ACAP2, GPHN, TMOD1, NSUN6, SEC24A, DNAJC6, GATAD2B, PHF19, SLC17A5, CMPK1, CASC3, HPS5, RHOBTB3, UBAP2,
DCUN1D4, MAP4K3, PSMD14, UBE2I, KLHDC10, FGF13, USP4, RAB5A, UBE2G1, CNOT4, KIF13A, TBC1D32, TAX1BP1, PIGN, SOX5, EIF4E, PTK2B, SRMS, KIAA1958, MCPH1, PDPK1, AGAP1, IARS1, UBE4B, CUL3,
AMBRA1, TSC22D2, NAV1, GIPC1, ZNF789, HYCC1, BTBD7, NCOA1, PIK3CA, DIAPH3, ATXN2, KIF15, MED27, SEC11A, PRELID2, NMT2, TNIK, ANKLE2, CAPZA2, LRBA, INVS, SSBP2, UBR5, HM13, KYAT1,
EIF4G3, AKAP9, MBTD1, ZC3HC1, TMEM230, PICALM, UTP20, NEK1, SPTLC2, DENND5B, TFDP2, SCFD2, IMMP1L, DHRS3, NAA25, MYO3B, OSBPL8, GNAQ, MTHFD1, UBXN11, UBE2R2, ADGRV1, SPRED2, GALM, POLK,
WDR37, CMSS1, EIF3B, KIF2A, CD2AP, SCMH1, TRNAU1AP, RORA, SFMBT2, ANK3, KIF14, ZFAND3, TBC1D14, PDLIM5, HDHD3, RAB3GAP1, IMMP2L, NUP155, VPS26A, PPP2CB, HIBADH, BTBD1, RLF, CCDC66, STYXL1,
WDFY2, FOXP1, ST6GAL1, KIF20B, UBXN7, SMARCC1, KCNQ5, MAP3K20, RNASE3, NBAS, MAP3K5, VPS13B, STON2, ELP4, SLC25A16, ACBD6, CENPP, CCSER2, ZFYVE28, STRN3, PPHLN1, SNX3, DDX10, TASP1, MRPL42,
CUX1, HIPK1, HMBOX1, MAML2, MAST2, CPEB4, MAPKAP1, TCF20, MYO18B, SUMF1, PHF21A, CRPPA, CRK, GYPE, ELMO1, DHX30, SLC2A13, JARID2, TTC17, MTERF4, SIL1, MAP3K2, GTF2I, NFIA, TTBK2,
AGPAT3, EHBP1, GABRG3, CFAP161, RCC1, ATP6V1D, PRKCA, YWHAZ, ARID1B, RANBP9, ARID4A, NSD2, HS2ST1, COL9A1, ADAM17, DENR, KDM6A, ZFX, KIF13B, SQSTM1, ERBIN, PCSK6, SLC25A13, ADGRB3, ANTXR2,
ZNF609, PCMTD1, SUMO2, CD58, FHIT, YME1L1, ADCY8, ZC3H7B, USO1, EPC2, ST3GAL2, USP24, SDE2, PHLPP1, HP1BP3, ILRUN, PJA2, MARCHF1, ABCC4, TM2D1, ZBTB35, AHCYL2, CRLF3, NUP205, CMIP,
PIK3CB, MGAT5, PIP4K2A, PCMT1, SLC44A5, AFF1, ANK1, UNC13D, RUNX1, RNF121, PTEN, CCDC6, APPBP2, ZFPM2, SH3BP5, ABCA3, RB1, MECP2, MYLIP, RALA, ZNF804A, RBM6, CELF1, IPPK, AVL9,
GCN1, CDC42SE2, ZNF652, ROBO2, UBE3C, DOK7, CUL1, CPED1, LEPROT, ST8SIA6, NSMAF, GYS1, SETD2, NF1, CCAR1, NSD3, APOO, FBXL20, ZCCHC7, RNF111, LYN, ACYP2, TNFAIP8, SLCO2B1, ABL1,
ABO, CSNK1A1, RAD51B, TBCK, MFSD11, SUGP2, TP53BP2, PCGF3, ZNF562, RPS6KC1, SPATS2, SLC40A1, ATP2B1, PPM1H, IBTK, DNAJB6, OTUB1, SENP5, ARHGAP24, NOP58, LIN28B, DCBLD2, UBR1, TOP1, SNX9

Down-regulated or lower (499):
AAK1, ACBD3, ACSS2, ACTG1, ACTN4, ADAM10, ADD3, AFG3L2, AIG1, AKAP11, ALDH1A2, ALG13, ANKRD12, ANO10, AOPEP, AP3D1, APBB2, APOE, ARF4, ARFGEF1, ARHGAP18, ARHGDIA, ARPC2, ASPM, ATF7IP,
ATF7IP2, ATL3, ATP13A3, ATP5F1B, ATP5F1E, ATP6V0A2, BAG6, BAZ1A, BCAS3, BCL2L1, BLTP2, BLTP3A, BMPR2, BRCA1, BRD4, BSG, BTF3L4, CABIN1, CADM2, CALM1, CALR, CAMK2G, CANX, CAP1, CAPZA1,
CARD11, CASP8AP2, CBFA2T2, CBX5, CCDC57, CCND3, CCNI, CD81, CDC25C, CDC42BPA, CDC45, CDKAL1, CENATAC, CENPC, CENPE, CEP152, CEP57, CHCHD2, CHD4, CHD9, CHML, CHST11, CKAP5, CLTC, CMBL,
CMTM4, CNOT1, CNOT2, COA1, COMMD10, COX4I1, COX6B1, COX8A, COXFA4, CR1L, CRKL, CTDSPL, CTR9, CTSB, CTSD, CYFIP1, DCAF10, DCTN4, DDX17, DDX52, DFFA, DHX15, DHX34, DIAPH1, DIDO1,
DIP2B, DKC1, DNAJC2, DNAJC21, DNAJC5, DNAJC9, DNPEP, DPY19L4, DTL, E2F3, ECPAS, EEF1A1, EEF2, EEIG2, EGFL7, EGLN1, EIF3A, EIF4G1, EIF4G2, EIF5AL1, EIF5B, ELAVL1, ELL2, ELP2, EML4,
EMP3, ENO1, ENPP3, EP300, EPB41L2, EPRS1, ERGIC3, ERI3, ESYT1, FAM171A1, FAM178B, FANCA, FAU, FBXO5, FDFT1, FLNA, FLNB, FLT1, FNDC3B, FRRS1, FTH1, FTL, FUS, G3BP1, GALNT5,
GAN, GAPDH, GART, GATAD1, GATAD2A, GATB, GCLM, GDI2, GFPT1, GGA3, GMPR, GMPS, GNPDA1, GPATCH4, GPC5, GPS2, GSPT1, GSR, GSTP1, GTF2E2, H2AC6, H3-3B, HBA1, HBA2, HBE1,
HBG1, HBG2, HDAC2, HDAC7, HDLBP, HEATR1, HECTD1, HLCS, HLTF, HMGA1, HMGCS1, HNRNPA3, HNRNPC, HNRNPD, HSP90AA1, HSP90AB1, HSP90B1, HSPA5, HSPA8, HSPB1, HSPD1, IDH2, IGF1R, INSIG1, IPO7,
IQGAP1, ITFG2, ITPR1, KANSL1, KARS1, KDM5B, KHSRP, KIAA1586, KIF2C, KMT2A, KNL1, KPNB1, KRIT1, KRT18, KRT19, KRT8, KTN1, LAMP2, LAPTM5, LARP1, LATS1, LDHA, LDLR, LIMS1, LLGL2,
LMBR1, LOC112694756, LONP2, LRIF1, LRRFIP2, LYPLA1, MACF1, MAPK14, MARCHF3, MCAM, MCEE, MCM4, MCM7, MDN1, MED13, MEF2C, METTL15, MFHAS1, MFN2, MKI67, MKNK2, MLXIP, MON2, MRPL13, MRPS11,
MRPS18B, MRTFB, MSI2, MTHFR, MTIF2, MTMR12, MUSK, MYBL2, MYO1D, MZT2A, NAP1L1, NCAM2, NCAPD2, NCAPG2, NCOA2, NCOR2, NDFIP1, NIBAN1, NIN, NMRAL1, NMU, NOL7, NR3C1, NUCKS1, NUDT3,
NUP107, NUP210, NUP214, OAZ1, P4HA1, PA2G4, PARD3B, PARN, PARP1, PCM1, PDE4A, PDIA3, PDIA4, PDIA6, PDXK, PHACTR4, PHB2, PHF14, PKM, PLCL1, PLOD1, POLR3E, POM121, POM121C, POTEF,
PPIP5K2, PPP1CC, PPP1R9B, PPTC7, PRAME, PRDX2, PRKAR2B, PRKCB, PRKCSH, PRKDC, PROS1, PRR14L, PRR16, PRRC2C, PSMA3, PSMD5, PSMD8, PTMA, PTP4A2, RAB11FIP1, RAB3GAP2, RACK1, RANBP1, RBBP4, RDX,
REPS1, RFC2, RHAG, RHBDD2, RMND5B, RNF168, RNPS1, RPL10A, RPL12, RPL15, RPL18, RPL19, RPL28, RPL29, RPL3, RPL30, RPL32, RPL34, RPL35, RPL36, RPL37, RPL37A, RPL5, RPL6, RPL7A,
RPL8, RPLP0, RPLP1, RPLP2, RPN2, RPS11, RPS12, RPS14, RPS16, RPS18, RPS2, RPS3, RPS5, RPS6, RPS7, RPS8, RPSA, RTN3, SAMSN1, SBF2, SBNO1, SBNO2, SCAF1, SCAF8, SCD,
SEC13, SEC24D, SEC61A1, SEC63, SEMA4B, SERBP1, SERPINB6, SET, SETX, SF3A3, SF3B1, SGMS1, SIPA1L1, SKIC3, SLC1A5, SLC20A1, SLC25A1, SLC2A3, SLC35B4, SLC35E2B, SLC37A3, SLC38A1, SLC5A3, SLC7A11, SLC7A6,
SMARCA4, SMARCA5, SMCHD1, SMYD3, SNAP29, SOX6, SPATA17, SPTBN2, SQLE, SRGN, SRPK2, SRRM2, SRSF7, SSR1, STAU1, STIP1, STT3B, STXBP5, SUMF2, SUPT3H, SUZ12, SYK, TAF1, TAOK1, TCF3,
TCP1, TFG, TFR2, TGOLN2, THAP4, THSD4, TIMELESS, TIMP1, TIPRL, TK1, TLE5, TLN1, TMBIM6, TMC6, TMEM165, TMEM209, TMSB10, TNKS, TOP2A, TOX4, TPI1, TPM3, TPR, TRAP1, TRIM24,
TRIM28, TRIP12, TRPC4AP, TTC27, TUBA1B, TUBB, TUT7, TXNIP, UBB, UBC, UBE2D2, UBE2L3, UBE3B, UBL4A, UBN2, UBR4, UBTF, UFD1, USP25, USP37, USP47, USP7, VCL, VIM, VOPP1,
VPS13C, VPS72, WARS1, WDR48, WDR59, WWOX, XPO1, XRCC4, YEATS2, YWHAB, ZBTB7A, ZC3H3, ZDHHC20, ZDHHC3, ZKSCAN1, ZNF106, ZNF160, ZNF207, ZNF260, ZNF518A, ZNF586, ZNF592, ZNF644, ZNF83
